Perturbed factor: DDX59 (DataSet_04_006)
Species: Homo sapiens
Database: KnockTF
Method: differential expression after knockdown or knockout of a transcription factor or cofactor; direction is not given

Most changed genes, in the source's order (500):
MPO, KLHDC7B, CD274, MCTP1, PDE4D, MYBPC2, MYCT1, BCHE, ADAMTS17, ABI3BP, PKD1L1, MAGED4, SEMA3E, CELP, GJC2, CDHR2, ITGA6, TRIM61, RPS6KA2, LAMB4, CYGB, FAM110B, SLFN11, TMEM229B, COLQ,
COL20A1, MAGED4B, MTUS2, DRD2, STAT4, SNORA71C, ERMN, NRP1, DTNA, XCL1, SAMD14, SATB1, TMPRSS11F, RPL21P28, FGD2, ATP8A1, ARHGEF9, ERG, SIK1, NCAN, RFTN1, SYN2, EVPL, TIE1, BATF,
VCAN, CADPS2, GFPT2, PDZD4, TG, HBB, FER1L4, PIK3R5, TM4SF1, CSTA, COL10A1, CYTH4, DLGAP3, PROX1, EPHB2, MALL, DOCK5, CACNA2D4, IL17D, ZNF667, TNFRSF25, LOC100294362, GPR179, ABCC3, PRR5L,
DZIP1L, ZNF546, TNNC1, NTN5, MARVELD2, GRHL3, BTNL3, DGKG, TNFRSF9, EBF4, TMEM184A, DUOXA1, ABLIM1, NCF2, LTB, MARVELD3, TMPRSS15, TRAM1L1, NUDT11, H2AC19, H4C2, CYP4F3, FCGR1BP, LRAT, CIDEB,
RAPSN, CEND1, C1orf21, PLEKHA6, SLC6A12, SPATA21, CILP2, SH3PXD2B, FNDC11, DORIP1, FCER1G, STRA6, SYT13, MGLL, FMO4, CCKBR, NEDD9, KCNK15, TRPM1, TMEM132B, FBN3, BMP6, FGD5, AFAP1L1, NPY1R,
AMN, NIBAN3, CD302, DNM1P35, RTL1, PPP1R14D, CNTNAP2, BDH1, CES4A, KLHL10, PKD2L2, GCNT3, AFP, NPC1L1, AKAP3, CXADR, GNGT1, RUNDC3A, NRXN2, CR2, CAMK2B, TRIM55, H2BW2, GPR20, ADCY2,
GADD45G, NKD2, CNTNAP4, MX2, ATP8B1, HNF4A, ENTREP2, SEC16B, TRIM22, SH3RF1, IGFN1, PLA2G2C, PYDC2, PI16, C1orf56, N4BP2L1, GFRA3, DPEP1, CHN1, MEGF11, LRIT3, ATAD3C, TRNP1, DDAH1, PPP1R3F,
ESR1, KLF4, ACOT2, HMCN1, DNAH10, NPM2, CDHR4, CEACAM21, SHBG, OLAH, CFAP206, ABCC13, CAPS2, GNAO1, HPCA, GPR19, TAL2, MFNG, SULT2A1, SLC16A10, GNMT, ZFHX2, POU2F3, KCNN3, PTX3,
SLFNL1, OR4F21, LYNX1, C9orf163, CES1, IGFL4, ZNF425, CYP21A2, AQP7, MATCAP2, SLAIN1, BFSP1, LOC100129138, MAML3, HES2, ARHGEF17, SLC2A10, PLA2G4D, KCNE1, SOHLH1, FEV, KIF17, SLC17A9, PIPOX, KLHL25,
BCO2, DPYS, TNFRSF4, ACVRL1, TRPC3, OR2D2, MEI1, FZD9, ZNF20, TAS2R46, CD4, ABCB11, NOTCH3, FOSL2, IL12RB1, TGM5, CNFN, MZB1, HTRA3, NLRP6, GVINP1, TCF24, KLK8, SERF1A, CRYBB1,
MATN2, MYO1G, ZAP70, TXK, CRLF1, CFB, LRP2, SPATA6, CTRC, KISS1R, DDX59, SAMD9L, HLA-B, NPHS1, LSP1, TGFB2, PRKCG, XAF1, DISC1, FBLN2, CDK5R2, MGC16275, NOX5, C2orf15, BATF3,
TSPAN15, DLGAP1, CALR3, NICOL1, SPOCK2, JAM2, USP43, JSRP1, TSSK6, GIMAP2, AADAT, MDGA1, MEP1B, PLXNA2, MFAP2, SLC8A2, NR4A3, GUCY1B2, ARHGEF35, GPX5, C7orf25, ART3, NLRP7, PTPRM, CHGB,
TMEM163, TMPRSS3, NEUROG2, PRKD1, OR1F2P, SYCE1L, SLC1A7, ZNF556, HECW2, SULT1C4, EGF, CGB2, EPO, ZNF540, CD70, IL7R, FLT4, ZNF362, KCTD17, ACSL5, CDH8, SPATA13, TEX12, TSPAN33, ATP8A2,
BAAT, CAMK2N2, ARMC9, RAB15, SIGLEC14, ZNF385B, MYO1H, ANTKMT, LRRC43, ZNF534, GPR55, RGS9BP, TBC1D3B, ARL4D, HAVCR2, PIK3R2, CATSPERB, HYDIN, LOC728752, TRIM15, PLXNB3, ADAMTS13, RAP1GAP2, IFFO2, TECPR2,
AP1M2, CACNA1G, RUNX3, CELSR1, CETP, TRIM9, JAG1, HOMER2, COBL, PITX3, PCDHB5, FRMD4B, TANC1, APC2, IL33R, ARTN, OGFRL1, ABCC11, ACSBG2, FBP2, FAM194C, CCDC146, GLS2, ZFP37, DDX60,
OIT3, NKD1, ITGA10, ESPNL, UCN2, ADAMTS16, ANKRD31, ZNF214, ABCA9, CYP2U1, PROM2, OTOA, FBXO43, MX1, CABP1, EXTL1, NCF1, KIF26B, XIRP2, GABRB1, STOX1, WDR72, TMPRSS5, COL8A2, RAB40A,
ADCY6, ZNF80, TDRD6, ALX1, S1PR5, ZAR1, CAMK1D, MRGPRE, MAP7D2, PIWIL3, LEMD1, SLIT1, THSD4, SBK1, COL27A1, ZNF470, OCLN, ABCA4, C1orf220, PCDHGA7, PRAG1, ADAT3, RGL3, ZNF286B, AGAP2,
CATSPER3, SPEF2, HSD17B14, MAGEA9, RPA4, NECTIN1, CFHR3, PGPEP1L, ASB12, RTN4R, C1QTNF5, ACTC1, SH2D6, TFAP2A, SPRR2F, ADORA2A, LOC400685, PRSS36, TCEAL5, VLDLR, RIMBP3B, AP3B2, POPDC2, PGLYRP4, GNG7,
GABRB3, CHRD, CACNA1A, SIVA1, ZNF516, CDH26, NACAD, TNFSF13, FOXD4, CHST15, OR2AG2, DLL4, RHOXF2B, WDR7, ABCA6, NLRP4, PDE5A, TINAGL1, LAG3, SH2D1A, WWTR1, FBXO2, LDHD, ZNF628, FHL1,
SYCP3, MPZL2, PRSS23, PNPLA1, OR6A2, PTENP1, PCDHGB5, NME3, DBIL5P, ASGR1, MLC1, KCNJ15, LOXL2, MYL7, KCNA6, DUSP15, PWWP2B, BIK, CDH18, ZNG1F, TRIM2, PLEKHN1, GNB5, PCSK1N, SHC2
